# CAD

Organism: Homo sapiens
Source: Harmonizome dataset LINCS L1000 CMAP CRISPR Knockout Consensus Signatures
Set type: gene perturbation
Association: gene-gene associations by differential expression of gene A following perturbation of gene B
Measurement: gene expression by L1000 assay

carbamoyl-phosphate synthetase 2, aspartate transcarbamylase, and dihydroorotase. The de novo synthesis of pyrimidine nucleotides is required for mammalian cells to proliferate. This gene encodes a trifunctional protein which is associated with the enzymatic activities of the first 3 enzymes in the 6-step pathway of pyrimidine biosynthesis: carbamoylphosphate synthetase (CPS II), aspartate transcarbamoylase, and dihydroorotase. This protein is regulated by the mitogen-activated protein kinase (MAPK) cascade, which indicates a direct link between activation of the MAPK cascade and de novo biosynthesis of pyrimidine nucleotides. Alternative splicing results in multiple transcript variants encoding different isoforms. [provided by RefSeq, Apr 2015] (NCBI Entrez Gene Database, 790)

Increased expression (249):
GOLM1 G0S2 TFPI2 LY96 RCBTB2 MMP1 LTF ALOX5 CHI3L1 MET LEF1 NIBAN1 GSDME COL6A3 ITGAM GATM CFB LPAR1 RGL1 STC2 CHST15 ABHD3 GNG11 S100P GNAS
LOXL2 DERA IFI27 IFITM3 GARS1 ARHGDIB MTUS1 LPAR6 BST2 UQCR11 CFI COL6A1 ISG15 MDK GPX1 CNTN1 TNFRSF10B DPYD IFIT1 CAV2 RPS27L ARNT2 TIMP1 IFI44L SULT1C2
ARHGAP29 CSRP1 ERBIN MTRR MKNK2 TBC1D9 SNAI2 PDLIM4 AGT GPRC5A FSTL1 CX3CR1 IFI6 PLAAT3 ZNF395 RIN2 HOXA10 TPST2 MAFB LRRC17 PTN NHS COL6A2 FZD2 SCGB1D2
FUT8 PCLAF SERPINA1 NELL1 MICU2 IFI30 NUSAP1 HHEX UQCRQ SCGB2A2 IFI44 CD320 NRN1 DGKD COL5A2 ABCC3 ZFP36L1 IFITM2 PCOLCE POLDIP2 RRAGD MBNL2 SNAP23 NDUFB1 RAB8A
NID1 SSBP2 NR3C1 PNMA2 CAV1 RETREG1 NKX3-1 PAX6 CCNA2 DYNLL1 EIF2S3 EIF5A GLRX ALDH1A3 ANK2 SLC7A7 INSR DNAJC15 GDPD5 DKK1 POLR1D SLC25A46 SLC46A3 ZBTB20 PLK2
SORD LAT2 ITPR3 POLR2L PDIA4 S100A11 STAB1 POSTN SOX9 IFIT3 SAT1 PGGHG F13A1 ZBTB18 P2RX5 KLHL9 TAF10 ALG8 AMPD3 MKNK1 SUCLG2 TWIST1 LSM5 FGG BASP1
CD99 FGA COX7C PCDH9 CCL20 ADRB2 TENM3 MAN1C1 IFI16 MEIS2 CAPN3 PAX5 KLF2 SOX11 NAV2 LAMB1 VEGFA TNFSF13B PLAT ANKRD10 CTSH EFEMP1 MELK FPR1 PSD3
HLA-DMB DDR2 PTPRK TRIP6 SFN NCF1C NMU PHF11 MCCC2 PRDX2 ZFPM2 ITM2B FEZ2 TPP1 COLEC12 OSBPL3 BMP2 MARCKSL1 AP3S1 FASTKD3 NEDD4 PLAAT4 CA2 GDF15 TRIO
TCTA ELOVL5 VCL POU2AF1 FOXO1 AMOTL2 CSRP2 KLF5 C5AR1 ALB CD22 SLC25A13 ABHD6 HDHD5 SHOX2 DDX10 ADGRF5 IRF9 SKP2 MRPS31 ADAMTS5 CPB1 CD58 CDA C1orf54
CPS1 COL1A2 NDUFS4 CTSZ SCG5 LY86 SLC35G2 CST1 BIRC3 EPS8 MMP2 NPM3 CTSL LOX SLC75A1 CD81 NID2 MMP9 SLC7A11 SMARCD3 SLC2A6 ZMAT3 MRPL40 CDKN1A

Decreased expression (249):
PROM1 MAP7 ESRP1 TUBA1A TUBB6 EPCAM RARRES1 PUF60 KRT20 RAB11FIP1 IDO1 STK10 NPR3 CXCL9 LXN DLK1 CDKN1B GNPTAB PDCD4 PCSK1N SPRED2 SOSTDC1 CHRDL1 TXNDC9 RGCC
TSPAN13 PLK1 PWP1 LAPTM4B SKIC8 MAL SCGB1A1 CASP10 AKR1C3 CLU PRTN3 PIP5K1B ZFP36L2 SPON1 BMP7 BCL11A FAM30A GZMB CLCA4 KLF6 CYB561 CDH1 CLCA1 IL12RB2 ATP8B4
HIPK1 DENND2D L1TD1 EIF4A3 PHACTR2 MUC2 EMX2 PTBP3 CEP15 ELANE CRIP2 MYB SPINK4 DUSP2 H2BC5 LEFTY1 INAVA CD59 SLC27A2 PLAGL1 APOD GAS1 TARBP1 FASN SCNN1A
CCR7 EHF SLC38A1 SEL1L3 CDS1 NPTX2 ECPAS PNMA8A MPO ASRGL1 IFNG LGR5 VANGL1 ASCL1 CCL14 ADAM28 CD8A VAV3 ERMP1 CCND2 EPHA1 NAPG SIK1 CD200 FLT3
LGALS4 FAR2 MEIS1 UPK1A CD2 CPA3 AMMECR1 FABP4 AMIGO2 ILF2 ELF5 PDE4B ADGRG6 SLC15A2 CD1E CDC123 GALNT14 RPS4Y1 PSME4 CDH3 CHEK1 ITM2C CCT2 BSPRY PITRM1
UBR5 IFT57 ORC1 MYCL GUCY2C CHKB ICA1 PPP1CB ARL1 EAF2 GZMK AQP1 LANCL2 ATG101 AGBL5 SLAMF7 SQLE WFDC1 TUBD1 ACTA2 PARPBP HOPX DACH1 TMPRSS2 COPS7A
ERBB4 IVNS1ABP LYZ TANK SLC47A1 GRHL2 IRF6 PRR15L PCYOX1 PSMA5 ACKR1 PRG2 ABCF1 MFGE8 SPINK2 ATP2B1 ZYX CXCL11 GDI2 MCOLN1 CREB3L2 FCER1A DCUN1D4 DDX3Y CXADR
RAB21 VTCN1 CLDN8 SEC13 GPX2 AOC3 CYTIP RFNG EPS8L1 CRK DDX1 SFPQ BEX3 ZNF204P FGFR4 FAM107A ITGB1BP1 BEX1 CDCA8 FBL CD48 IRF4 SLC35A3 PELI1 ZNF165
KRT23 NEBL ADH1B GNAI3 GPR171 PIR XPO7 PTPN7 CCR2 PGAP4 PTGIS MFSD6 ERAP2 TLK2 ABHD4 TXNL4B LTA4H SLC39A6 PTBP2 PSMB4 ATG5 EIF1AY VPS54 USP11 TNFRSF17
COL4A6 NANOG SI FHL1 BPGM ODC1 MBOAT7 TOR1A CLIC3 KRT7 CTSC KPNA2 BPTF CXCL12 MYCN PCSK1 GPR18 B4GALT4 SYT1 SF3B5 RAN CCL5 FOXK2 KLF4

Link: https://ncbi.nlm.nih.gov/gene/790
